# RMC-6236_SW480

Organism: Homo sapiens
Source: Harmonizome dataset Tahoe Therapeutics Tahoe 100M Perturbation Atlas
Set type: drug perturbation
Association: gene-drug perturbation associations by differential expression of gene following drug perturbation
Measurement: gene expression by RNA-seq

RMC-6236 perturbation in SW480 cell line (Tahoe Therapeutics)

Increased expression (100):
HSP90AA1, ITPR2, HSP90AB1, DSPP, RPS12, RPS8, FTH1, RPL26, EEF2, RPL37A, WWOX, TIPARP, RPL35A, RPS2, RPL23, RPS6, HSPA8, RPS17, PCBP2, RPL12, SERINC5, LOC102724023, RPS3, RPS19, PCDH9,
HIVEP2, RACK1, SET, TPT1, PPP1R15A, TNS3, HNRNPA1, NPM1, CTSB, SAMD4A, YBX1, DNAJC5, EEF1A1, RPL9, HSPH1, CD44, MT2A, MPG, RPS7, EIF4G2, RPS4X, EGFR, VIM, RPL27, TBC1D8,
HSPD1, DNAJA1, B2M, SOX5, SRRM2, NACA, RPL7, RPLP1, EZR, AHRR, STK38L, RPL3, FTL, EMP1, SMAD3, EPHB2, MYADM, CALM1, RPS14, RPL35, FOSB, SVIL, SON, IRS2, LGALS3,
PTPN14, RPL31, SOX9, NOTUM, BMP5, RFX2, RPL36, EIF5, RNASE1, PLCB1, SMC1A, BICC1, ARHGAP18, RPS3A, RPL21, AXIN2, CLSTN2, EEF1G, APLP2, MSN, RBP1, SPTAN1, KLF6, NPAS3, AFF1

Decreased expression (100):
- NKD1 (NKD inhibitor of Wnt signaling pathway 1)
- GAPDH (glyceraldehyde-3-phosphate dehydrogenase)
- CDH13 (cadherin 13)
- MAML2 (mastermind like transcriptional coactivator 2)
- NAV2 (neuron navigator 2)
- PDE4D (phosphodiesterase 4D)
- KRT18 (keratin 18)
- PPFIBP1 (PPFIB scaffold protein 1)
- HSPA5 (heat shock protein family A (Hsp70) member 5)
- ROBO1 (roundabout guidance receptor 1)
- PTPRN2 (protein tyrosine phosphatase receptor type N2)
- AKAP12 (A-kinase anchoring protein 12)
- HSP90B1 (heat shock protein 90 beta family member 1)
- IARS1 (isoleucyl-tRNA synthetase 1)
- CDKAL1 (CDKAL1 threonylcarbamoyladenosine tRNA methylthiotransferase)
- DST (dystonin)
- DCBLD2 (discoidin, CUB and LCCL domain containing 2)
- KRT8 (keratin 8)
- BIRC6 (baculoviral IAP repeat containing 6)
- TMSB10 (thymosin beta 10)
- RUNX1 (RUNX family transcription factor 1)
- PROX1 (prospero homeobox 1)
- SCD (stearoyl-CoA desaturase)
- PABPC1 (poly(A) binding protein cytoplasmic 1)
- GLG1 (golgi glycoprotein 1)
- ANKRD10 (ankyrin repeat domain 10)
- FYN (FYN proto-oncogene, Src family tyrosine kinase)
- PGK1 (phosphoglycerate kinase 1)
- GMDS (GDP-mannose 4,6-dehydratase)
- SYT1 (synaptotagmin 1)
- THOC2 (THO complex subunit 2)
- USP34 (ubiquitin specific peptidase 34)
- BCL2L1 (BCL2 like 1)
- AGAP1 (ArfGAP with GTPase domain, ankyrin repeat and PH domain 1)
- DLG1 (discs large MAGUK scaffold protein 1)
- ZMYND8 (zinc finger MYND-type containing 8)
- NF1 (neurofibromin 1)
- PHLDA1 (pleckstrin homology like domain family A member 1)
- MTHFD1L (methylenetetrahydrofolate dehydrogenase (NADP+ dependent) 1 like)
- SLC38A2 (solute carrier family 38 member 2)
- OSBPL3 (oxysterol binding protein like 3)
- KPNB1 (karyopherin subunit beta 1)
- TMEM123 (transmembrane protein 123)
- TAS2R14 (taste 2 receptor member 14)
- ANLN (anillin, actin binding protein)
- POLR2A (RNA polymerase II subunit A)
- FLNB (filamin B)
- FNDC3A (fibronectin type III domain containing 3A)
- ACTG1 (actin gamma 1)
- ZFAND3 (zinc finger AN1-type containing 3)
- ITGA6 (integrin subunit alpha 6)
- GARS1 (glycyl-tRNA synthetase 1)
- FUT8 (fucosyltransferase 8)
- NCOR1 (nuclear receptor corepressor 1)
- CCND1 (cyclin D1)
- ITGB4 (integrin subunit beta 4)
- HNRNPA2B1 (heterogeneous nuclear ribonucleoprotein A2/B1)
- SKAP1 (src kinase associated phosphoprotein 1)
- RBM39 (RNA binding motif protein 39)
- HDAC4 (histone deacetylase 4)
- ZMYM2 (zinc finger MYM-type containing 2)
- TMEM41B (transmembrane protein 41B)
- TPM4 (tropomyosin 4)
- OXR1 (oxidation resistance 1)
- TMCC1 (transmembrane and coiled-coil domain family 1)
- ITPRID2 (ITPR interacting domain containing 2)
- MON2 (MON2 regulator of endosome-to-Golgi trafficking)
- JMJD1C (jumonji domain containing 1C)
- VOPP1 (VOPP1 WW domain binding protein)
- DIAPH3 (diaphanous related formin 3)
- KIZ (kizuna centrosomal protein)
- VMP1 (vacuole membrane protein 1)
- PIBF1 (progesterone immunomodulatory binding factor 1)
- ANKHD1 (ankyrin repeat and KH domain containing 1)
- CANX (calnexin)
- EPB41 (erythrocyte membrane protein band 4.1)
- WDFY2 (WD repeat and FYVE domain containing 2)
- CDK6 (cyclin dependent kinase 6)
- COG5 (component of oligomeric golgi complex 5)
- MED13 (mediator complex subunit 13)
- TNIK (TRAF2 and NCK interacting kinase)
- SEMA3A (semaphorin 3A)
- ANKRD17 (ankyrin repeat domain 17)
- ERC1 (ELKS/RAB6-interacting/CAST family member 1)
- CEP95 (centrosomal protein 95)
- NR6A1 (nuclear receptor subfamily 6 group A member 1)
- BRWD3 (bromodomain and WD repeat domain containing 3)
- NUDT4 (nudix hydrolase 4)
- APP (amyloid beta precursor protein)
- MORF4L2 (mortality factor 4 like 2)
- TRMT11 (tRNA methyltransferase 11)
- TMEM163 (transmembrane protein 163)
- FRMD5 (FERM domain containing 5)
- ATXN1 (ataxin 1)
- ZBTB20 (zinc finger and BTB domain containing 20)
- TRPC4AP (transient receptor potential cation channel subfamily C member 4 associated protein)
- RAB6A (RAB6A, member RAS oncogene family)
- EIF2S3 (eukaryotic translation initiation factor 2 subunit gamma)
- RERE (arginine-glutamic acid dipeptide repeats)
- ROBO2 (roundabout guidance receptor 2)
